Organism: Rattus norvegicus
Source: Enrichr library DrugMatrix
Set type: genes differentially expressed in rat or human cells and tissues after a compound
Resource: https://ntp.niehs.nih.gov/drugmatrix/

Up-regulated or higher (289):
Lamp1, Popdc2, Abcb11, Ube2b, Cyp2a2, Nupr1, Tsku, Mrps33, Ankrd13c, Slc38a3, Minpp1, Atp1b1, Arl8b, Tsen34, Nit2, RGD1309362, Psme1, Mat1a, Sub1, Serpina10, C5l1, Ppp1r3c, Spcs3, Mtss1, Timm10,
Cops2, Top1, Grhpr, Plpp5, Hhex, Rida, Asgr1, Rpl39, Cyp2c6, Pfdn1, Nipsnap1, Pnrc1, Tmem256, Mrpl16, Atp5mf, Cdv3l1, Eif5, Map4k3, Rbis, Fbl, Sypl1, Xpo1, Fam91a1, Chmp5, Insig2,
Cyp1a1, Mbl1, Selenof, Slc10a1, Il6r, Hnrnpm, Echdc2, Gbe1, Washc3, Zfp36l1, Atp5mc3, Mpc1, Ndufb5, Khk, Ppp1cb, Pcbp1, Tspan3, St3gal6, Lypla1, Vkorc1, RGD1564906, Glod5, Jmjd1c, Ece1, HIAT1,
Kmo, Acox2, Acp2, Adtrp, Smim14, Me1, Rpl10, Nipsnap3a, As3mt, Sparcl1, Pgcka1, Cyp51, Gamt, Cstb, Ndfip1, Spag9, Chpt1, Pdk1, Uqcrc2, Rnf128, Eif4e, Gchfr, Hypk, Hspa8, Aadac,
Cyp3a18, Stbd1, Ndufs6, Mal2, Gstm1, Gsta3, Mpnd, Spp2, Mdh2, Acsl4, Hnrnpk, Ethe1, Banf1, Tmem38b, Rbp1, Slc25a25, Itih4, Chst10, Echdc1, Orm1, Gsta2, Rbbp7, Ugt2b15, Atp5f1a, Sult1e1, Vmp1,
Acss2, Serp1, Lrp11, Sar1b, Acly, Proc, Nptxr, Dusp3, Ugdh, Rps7-ps20, Pon2, Tceal8, Sephs2, Stard7, Cp, Ahcy, Pfkfb1, Mgst1, Slc22a18, Cbfb, Rps20, Apoa2, Dlat, Enc1, Stt3b,
Psmd9, Ifrd1, Anp32a, Otc, Rapgef5, Sert1, Chchd3, Retreg1, Haao, Myadm, Cd14, Akr1d1, Havcr1, Agt, Rps17, Usp33, Alas1, Rbm39, Tm9sf2, Zc3h15-ps3, Cyb5a, Plbd2, Erap1, Hsd3b7, Tfrc,
Aspg, Cdo1, Manba, Ddc, Slc39a8, Cdc50a, Rps10, Akap4, Mmp2, Tacr1, Rnase4, Gck, Acaa2, Bsg, Tmem176a, Adora3, Gldc, Os9, Serpina3n, Gstt3, Diaph1, Tpsb2, Hadh, Pecr, Mtx2,
Gc, Sult1a1, Wapl, Hrg, Tgoln2, Prpf39, Fndc3a, Tspan12, Tmed7, Ephx1, Mogs, Rarres2, UGT1A6, Nr1h4, Scp2, Vtn, Epb41l5, Trak1, Cept1, Rdh7, Rnf130, Rnf139, Atp6ap2, Cox7b, Slc37a4,
Aldh6a1, Zfand6, Prdx1, Mrps30, Ndufv2, Apcs, Serbp1, Tpt1, Rad23b, Ctsl, Kdelr2, Ppp4r3a, Trappc13, Sod2, Tsc22d3, Gda, Ubl3, Pbld1, Nlgn2, Azgp1, Hmga2, Ldha, Pfdn5, Sdcbp, Ccl6,
Col4a5, Inmt, Dnaaf9, Tmem205, Lamtor2, Uqcrh, Glul, Fgf9, Mif, Fasn, Cyp1a2, Acat1, Itprid2, Cyp2c11, Dpp4, Timm8a1, Esd, Nudt4, C2, Fetub, Vegfa, Cfap20, Lipc, Hprt1, Cyp3a23-3a1,
Rpl23, Selenop, Bkgd, Enpp3, Inhbe, Gckr, Hebp1, Ndufa5, Nme2, Prodh1, Icam1, Srsf11, Chka

Down-regulated or lower (311):
Manf, Eif2s2, Serpina3c, Mrps24, Ei24, F5, Anapc11, Macrod1, Yipf1, Rps11, Clp1, Apoe, Rnf10, Pah, G0s2, Slc22a7, Adipor2, Polr2g, Hadhb, Rrp7a, Fabp1, Lman1, Adamtsl4, Hacl1, Sdc2,
Adi1, Serpind1, Guk1, Fabp7, Cth, Eif2s1, Atp5mc2, Nsdhl, Acadl, Agpat2, Creld2, Mrfap1, Rps19, Dexi, Pxmp2, Plac8, Scarb1, Raly, Tmem50a, Fmo1, Akr7a3, Ugp2, Xpo7, Napa, Cdh1,
Baat, Lrp1, Rpl10a, Apoc1, Nit1, Psma5, Cfi, Sptbn1, Septin9, LOC498277, Hal, Psmc1, Serpina3m, Prg2, Slc25a30, Atp5mc1, Qprt, Alb, Gucy1b2, Cxcl12, Man1a1, Psmb3, Copz1, Rpl32, Cisd3,
Serping1, RT1-Da, Pitpnb, Ndufaf8, Apoa1, Pxmp4, Faap24, Serpini2, Slc66a2, Mrpl28, Mvk, Trappc1, Rps6, Sult2a1, C4bpa, Snw1, Trnt1, Cideb, Srsf5, Papss2, Thada, Fbxo9, Psmd4, Tmem14c, Fabp2,
Rraga, Mrpl27, Mrpl15, Dnajc3, Prkd3, Stat2, Hsd17b2, Ibsp, Abcc6, Mgat1, Eci3, Decr1, Psme2, Pet100, Ghdc, Eif3g, Pon1, Hspa5, Acads, Tprg1l, Amacr, Akr1a1, Cd63, Rexo2, Comt,
Mrps5, Psma6, Amfr, Stmp1, S100a4, Jagn1, LOC120101643, Ndufb8, LOC100125365, Hp, Slc34a2, Psmd3, Hsd17b10, G6pc1, Lcat, Polr2c, Serf2, Ces1c, Use1, Tnfrsf9, Idi1, Plrg1, Csad, Txn1, Prodh2,
Sec11a, Prdx2, Abhd2, Acox1, Polr2i, Tln1, Mterf4, Fth1, Osgin1, Ubl4a, Cope, Csrp1, Echs1, Mvd, Cd302, Rps3a, Tmpo, Gsap, Cyp2e1, Rpl12, Sparc, Ang, Pck1, Npc2, Pop5,
Nme3, Tsc22d1, Tars1, Ccdc47, Sdf2l1, Rpl6, Pigr, HSD3B, Sigmar1, Gk, Pdia5, Nrep, Prph, Uox, Atf3, Ca3, Pts, Upb1, Atp5po, Bzw1, Srd5a1, Psmb4, Aox1, RGD1565157, Gusb,
Tcp1, Asic3, C4bpb, Cpn1, Cpt1a, Sars1, Mtarc1, Gne, Sumo3, Lgals8, Phb2, Isca2, Alad, Tst, Rbm10, Hspe1, Naxe, Babam2, S100a9, Kcna2, Dhrs1, Stac3, Hao2, Atp6v1c1, Mgat3,
C9, Kynu, Rpsa, Cpb2, Map2k5, Cyp2f4, Retsat, Ehhadh, Jtb, Mtarc2, Cdc42, Adh1c, Smpd1, Cox5a, Rps15, Vamp4, Fcgrt, Anapc2, Avpr1a, Ndufs7, Bola1, Gnmt, Acsl1, C18h18orf32, Cnot8,
Ndufb10, Gjb1, RGD1561181, Nr1h3, Lias, Uso1, Urah, Slc7a9, Katnbl1, Phlda3, Pebp1, Stmn1, Cavin3, Stard10, Zeb1, Eef1b2, Eif4g2, Selenow, Tln2, Copb2, Cxxc5, Urod, Iah1, Etfb, Tubb4b,
Puf60, Fcna, Rab29, Itih3, C1h11orf58, Fgb, Psma4, Psmd6, Mrps12, Enpp2, Psmc2, Gars1, Atp5pb, Numb, Hacd2, Cyp4f6, Mtch2, Furin, Msrb1, Alas2, Ostf1, Pgap6, Shmt2, Fam98a, CES5,
Acaa1b, Abi1, Bckdhb, Cyp2c22, Psmd13, Slc27a2, Eef2, Acadm, Tat, Pabir1, Psmc4

Gene set: Promazine-100 mg/kg in Corn Oil-Rat-Liver-5d
